CPC012 PC3 24H-a8674-10.0
Homo sapiens, Enrichr library LINCS L1000 Chem Pert

Set type: genes differentially expressed after treatment with a drug or compound
Resource: https://clue.io/

Up-regulated or higher (44):
ADH5, ADSL, ALDH3A2, AMOT, ANK1, AP2S1, APMAP, APOE, ARHGAP35, ASAP2, ASGR2, ASRGL1, ATF1, ATXN2L, B9D2, BMP15, BNC2, BRCA2, C2CD5, CDC14A, CDKN2D, CEBPD, CEP72, CRTC3, CRY2,
DCAF11, DNAJC6, FXR1, GHR, GUF1, HNRNPH3, IER3IP1, IL13RA1, NFATC3, NKAPD1, OPCML, PSMG1, PTGDR, RARB, RPAIN, SNCA, ST7, ZNF132, ZWINT

Down-regulated or lower (41):
ACO1 ATP2B2 ATP5MJ BNIP3L BSPRY BTN3A1 CD84 CDV3 CENPC CHML CIC CNOT8 COL4A3 COL5A1 COMMD8 CUL9 DAXX DNAJC24 DOCK6 DVL1 EIF4G1 EML3 FGFR2 FOXA2 GFI1B
GPATCH3 GPLD1 HFE IGHM IL6ST NPEPL1 NREP OXCT1 PHGDH PLPP1 PLSCR2 PXDC1 SKP1 STAT5B TFDP1 ZNF586
